CPC006 SNUC5 6H-BRD-K92317137-10.0
Homo sapiens, Enrichr library LINCS L1000 Chem Pert

Set type: genes differentially expressed after treatment with a drug or compound
Resource: https://clue.io/

Up-regulated or higher (143):
EN1, MMP1, SLC19A4P, IKBKE, CDC45, CDC40, NOTCH1, OXSR1, CTBP1, CEACAM21, DSG2, HSP90B1, ST3GAL6, HEMK1, DICER1, SUB1, APOO, C11orf71, NR2F6, CIAO3, KLHL21, COL11A2, RFC2, ARRB2, ODR4,
NFKBIA, PRCP, CACNA1B, IGHM, DTNA, ARHGAP28, FSCN1, CENPI, MELK, C3AR1, GTF2E2, C1QA, NABP1, PDIA6, ELAC2, BCLAF1, CEP85, CHMP1B, CCR9, C2orf42, GPR107, CYLD, PTK2B, HNRNPAB, XRCC4,
SMC1A, STIMATE, AMZ2, COPZ2, ARID1A, RARB, AASS, NEUROG3, ANO10, REEP5, NOSIP, ATP5MJ, APOE, ATP13A3, CRIM1, OR10H2, ARHGAP33, ZSCAN12, MPC2, WASHC3, PNLIPRP2, AURKA, CD44, REG1CP, BBX,
VWA7, ADH5, FN1, CCL25, CA12, BSPRY, ZYX, BTN2A2, UTP14A, CCDC59, ITGB3, DMTN, IGFBP2, PCMT1, C5, GPR22, ZZEF1, EZH2, APPBP2, POLG2, DLGAP4, IGFBP1, HOXB8, CCT8, ANKRA2,
MPIG6B, TMEM97, ZNF91, AKR1B1, EDEM3, APEH, ATP11A, GOLGB1, CCND3, TLCD3A, PMPCA, AQP1, PTPRF, DYNC2LI1, PHGDH, GLP2R, ZNF862, ZSCAN16, RHOV, FGA, BHMT, URI1, ZNF586, ACO2, PRY,
KXD1, P4HA2, HAVCR1, MNAT1, FXYD5, ICAM3, DCAF11, ARHGAP35, RPL18, NQO2, DHRS12, RETREG2, GNAI3, HNRNPL, HNF4G, LAP3, C6orf62, HSPH1

Down-regulated or lower (91):
- EIF5A (eukaryotic translation initiation factor 5A)
- PDLIM4 (PDZ and LIM domain 4)
- EXT1 (exostosin glycosyltransferase 1)
- STAT5B (signal transducer and activator of transcription 5B)
- ABCE1 (ATP binding cassette subfamily E member 1)
- FAM234B (family with sequence similarity 234 member B)
- PLIN3 (perilipin 3)
- ASAH1 (N-acylsphingosine amidohydrolase 1)
- CCDC91 (coiled-coil domain containing 91)
- TCF21 (transcription factor 21)
- ARHGAP32 (Rho GTPase activating protein 32)
- EIF3M (eukaryotic translation initiation factor 3 subunit M)
- DDX18 (DEAD-box helicase 18)
- VIPAS39 (VPS33B interacting protein, apical-basolateral polarity regulator, spe-39 homolog)
- GNB1 (G protein subunit beta 1)
- BRCA2 (BRCA2 DNA repair associated)
- FADS1 (fatty acid desaturase 1)
- COPB2 (coat protein complex I subunit beta 2)
- KIAA0509
- LIPA (lipase A, lysosomal acid type)
- DNAJC6 (DnaJ heat shock protein family (Hsp40) member C6)
- PVALB (parvalbumin)
- RECK (reversion inducing cysteine rich protein with kazal motifs)
- RENBP (renin binding protein)
- CDC14A (cell division cycle 14A)
- GCAT (glycine C-acetyltransferase)
- NUS1P3 (NUS1 pseudogene 3)
- MVB12B (multivesicular body subunit 12B)
- NR2E3 (nuclear receptor subfamily 2 group E member 3)
- COMMD8 (COMM domain containing 8)
- CGGBP1 (CGG triplet repeat binding protein 1)
- CLDN11 (claudin 11)
- TALDO1 (transaldolase 1)
- ITPK1 (inositol-tetrakisphosphate 1-kinase)
- PTGDR (prostaglandin D2 receptor)
- KCNA2 (potassium voltage-gated channel subfamily A member 2)
- ADK (adenosine kinase)
- DDX19A (DEAD-box helicase 19A)
- TCF12 (transcription factor 12)
- IL6 (interleukin 6)
- LILRB3 (leukocyte immunoglobulin like receptor B3)
- NRP1 (neuropilin 1)
- CEP104 (centrosomal protein 104)
- ASGR2 (asialoglycoprotein receptor 2)
- IFT74 (intraflagellar transport 74)
- TOR1AIP1 (torsin 1A interacting protein 1)
- SMNDC1 (survival motor neuron domain containing 1)
- IL6ST (interleukin 6 cytokine family signal transducer)
- DCAF8 (DDB1 and CUL4 associated factor 8)
- ETF1 (eukaryotic translation termination factor 1)
- NTRK2 (neurotrophic receptor tyrosine kinase 2)
- TM4SF1 (transmembrane 4 L six family member 1)
- PVR (PVR cell adhesion molecule)
- PDE4DIP (phosphodiesterase 4D interacting protein)
- JADE2 (jade family PHD finger 2)
- CPOX (coproporphyrinogen oxidase)
- BMP7 (bone morphogenetic protein 7)
- BHLHE40 (basic helix-loop-helix family member e40)
- CTBP2 (C-terminal binding protein 2)
- ANXA11 (annexin A11)
- IL16 (interleukin 16)
- ATP8A1 (ATPase phospholipid transporting 8A1)
- DPF2 (double PHD fingers 2)
- BLMH (bleomycin hydrolase)
- ERG28 (ergosterol biosynthesis 28 homolog)
- DGCR6L (DiGeorge syndrome critical region gene 6 like)
- ZNF821 (zinc finger protein 821)
- FAM50A (family with sequence similarity 50 member A)
- APOC4 (apolipoprotein C4)
- ALG12 (ALG12 alpha-1,6-mannosyltransferase)
- DYRK1B (dual specificity tyrosine phosphorylation regulated kinase 1B)
- KAZN (kazrin, periplakin interacting protein)
- TGFBR2 (transforming growth factor beta receptor 2)
- TANC2 (tetratricopeptide repeat, ankyrin repeat and coiled-coil containing 2)
- GNAS (GNAS complex locus)
- GPAA1 (glycosylphosphatidylinositol anchor attachment 1)
- LPGAT1 (lysophosphatidylglycerol acyltransferase 1)
- AKR7A3 (aldo-keto reductase family 7 member A3)
- PRODH (proline dehydrogenase 1)
- FCER2 (Fc epsilon receptor II)
- HESX1 (HESX homeobox 1)
- CTTN (cortactin)
- HDAC6 (histone deacetylase 6)
- JMJD6 (jumonji domain containing 6, arginine demethylase and lysine hydroxylase)
- PPFIBP2 (PPFIB scaffold protein 2)
- SGF29 (SAGA complex associated factor 29)
- MAPKAPK2 (MAPK activated protein kinase 2)
- CAD (carbamoyl-phosphate synthetase 2, aspartate transcarbamylase, and dihydroorotase)
- PPIA (peptidylprolyl isomerase A)
- IDH3G (isocitrate dehydrogenase (NAD(+)) 3 non-catalytic subunit gamma)
- OAZ2 (ornithine decarboxylase antizyme 2)
